Organism: Mus musculus
Source: Enrichr library SysMyo Muscle Gene Sets
Set type: genes differentially expressed in disease samples or models against controls
Resource: http://sys-myo.rhcloud.com/

Up-regulated or higher (177):
Tmem65, Got1, Kifc3, Gbe1, Oxct1, Mrpl14, Lclat1, Aif1l, Rcan2, Sox4, Mlycd, Ldhb, Acadl, Slc60a1, Pptc7, Atp13a3, Tnfrsf1a, Nampt, Mt1, Pnpla2, Agpat3, Cyc1, Plin3, Kcnq4, Chrna1,
As3mt, Mt2, Palmd, Lims1, Atp1b1, Galnt7, Slc41a1, Hspa9, Unc13c, S1pr1, Chpt1, Acadm, Ssbp4, Atp1a2, Gadd45a, Ogdh, Ivd, Coq8a, Kcnk1, Tmem234, Crim1, Sh3d19, Stard7, Acsl1, Trak2,
Atp5f1b, Rap1gap, Flot2, Camta1, Acox1, Coq5, Mcm3ap, RP23-281H4.12, Trim16, Junb, Polr1a, Hadha, Acaa2, Plcb4, Uchl1, Hibadh, Eci1, Cdkn1a, Nceh1, Alpk2, Rmdn1, Fgf1, Nrp1, Ckmt2, Clcn3,
Slc25a20, Cpt2, Coq9, Nnt, Tm6sf1, Arc, Acadvl, Bckdha, Glud1, Zfand6, Hadh, Sod2, Cox7a1, Hk1, Msl3, Adgrl4, Fst, Slc25a11, Slc38a10, Psca, Tmprss13, Tnfaip2, Perm1, Etfa, Ccni,
Decr1, Mgst1, Aldh2, Ech1, Kcng4, Fah, Rab13, Pccb, Tmem37, Aspa, Runx1, Ndufv1, Actn2, Dipk2a, Mtx2, Sirt5, Ak4, Snn, Cidea, Pank1, Akap1, Lpl, Ca2, Wfs1, Cd36,
Ppif, Bltp3b, Hdac4, Esrra, Pgm5, Slc40a1, Slc25a42, Suclg2, Coq10a, Echs1, Coro6, Etfdh, Nrip1, Kcnj3, Hsdl2, Slc16a7, Fndc5, Klk1, Ddt, Anks1, Parp4, Pdp1, Dhrs4, Rrad, Mims1,
Myog, Mdfic, Dhrs11, Tmem158, Ackr3, Mafb, Stat5a, Acads, Mb, Plin5, Osbpl1a, Epas1, Abi2, Col7a1, Fxyd6, Slc25a34, Raph1, Tcaim, Sod3, Gas6, Idh3a, Fhl2, Igsf8, Sorl1, Tbcel,
H4c8, Phyh

Gene set: MGS793 Murine age16wk gastr RIP140 ko v WT E-BAIR-13
Study: E-BAIR-13
